Gene list: CPC006 A673 6H-dl-pdmp-64.0
Species: Homo sapiens
Database: Enrichr library LINCS L1000 Chem Pert
Set type: genes differentially expressed after treatment with a drug or compound
Resource: https://clue.io/

Up-regulated or higher (98):
ABL1 ADH5 AGAP2 AGRN AKR1C1 ANXA2P1 APBB2 AQP1 ARHGAP28 ARID1A ASB4 ASMTL ASPHD1 ASRGL1 ATP2B1 BATF BCAT1 C5 C6orf47 CA12 CACYBP CBFA2T2 CCL25 CDK10 CDK2
CEBPD CENPS CEP57 CHD7 CHRDL1 CIZ1 CLPX CLTA CNOT8 COQ8A CRISP1 CRISP3 DLGAP1 DLGAP4 DSG2 ECEL1 EDA2R ELL EP400 EPOR ERC2 FCAR FMO2 FRZB GAR1
GMNN GNB5 GPR12 HDGFL3 LOXL1 MAP2K2 MEIS3P1 MNAT1 MT1G MTMR7 NABP2 NAXD NBR1 NCR3 NOTCH1 NQO2 PLP1 PLS3 PLXDC1 PLXNA1 PLXNB1 PODXL POLR3F POP5 PPP1R14B
PRY PTK2B RC3H2 RFPL2 RFX1 RGS5 RIMS2 RNASEH2A RPL18 SIKE1 SLC22A1 SLC30A10 SLC38A6 SLC3A2 SOD2 SOX11 SPINK2 SPN SPPL2B SRC SRPK3 SSTR3 TMEM267

Down-regulated or lower (33):
MLEC FBXW10B WASHC3 NR3C1 CCZ1 COL6A2 APOA1 ADRB3 IL13RA1 CCL5 ELOC ADRA1A NPAS2 DNASE1L2 SMC4 HAVCR1 PMS2P3 KIF18B NPRL3 NPAS1 ITM2B CACNA1I B4GALT4 SNHG20 ATP6V0A1
CXXC1 DTNA TBC1D1 PRR5 CLOCK OLFML2B FUT1 TCP1
